Set: DUSP2
Organism: Homo sapiens
Source: Harmonizome dataset LINCS L1000 CMAP CRISPR Knockout Consensus Signatures
Set type: gene perturbation
Association: gene-gene associations by differential expression of gene A following perturbation of gene B
Measurement: gene expression by L1000 assay
dual specificity phosphatase 2. The protein encoded by this gene is a member of the dual specificity protein phosphatase subfamily. These phosphatases inactivate their target kinases by dephosphorylating both the phosphoserine/threonine and phosphotyrosine residues. They negatively regulate members of the mitogen-activated protein (MAP) kinase superfamily (MAPK/ERK, SAPK/JNK, p38), which are associated with cellular proliferation and differentiation. Different members of the family of dual specificity phosphatases show distinct substrate specificities for various MAP kinases, different tissue distribution and subcellular localization, and different modes of inducibility of their expression by extracellular stimuli. This gene product inactivates ERK1 and ERK2, is predominantly expressed in hematopoietic tissues, and is localized in the nucleus. [provided by RefSeq, Jul 2008] (NCBI Entrez Gene Database, 1844)
Link: https://ncbi.nlm.nih.gov/gene/1844

Increased expression (250):
MAP7 HSPB1 PLK1 CD36 LSM5 SLC38A1 HSPB8 SPRED2 PLAAT3 KLF6 TNNT1 AMDHD2 TIMP3 ANKRD11 PERP MBL2 NPIPB3 DSP CXCL13 AZGP1 XIC DEGS1 KLK5 MIR22HG IL6R
COX17 RTN2 COL11A1 CALML5 ASS1 GAL NVL CNPY3 CLEC3B IER5 SLC16A6 ACSL1 SERPINB8 HSPA6 FTH1 MMP9 HLA-DQA1 ASPN AKAP9 SOWAHC SKIC2 HMOX1 LIMCH1 CGA SLC29A1
ADGRF5 KRT14 BEX3 TLR4 PIEZO2 SKAP2 NNAT REEP1 ENPP1 ZNF91 FIS1 SLPI CLTB DOCK9 PLA2G2A POLR2D WDR7 CLEC2B INAVA ATP5ME TNNI2 CXCL14 MYL11 NNMT PLEC
STK26 CNIH4 FN1 LGALS4 PXDC1 TNS3 ITGB2 BRD4 PON3 PUDP PMP22 COL10A1 LMNA THBS4 CCL21 FAM114A1 ATP6V1D BPHL GNMT AHR THBD JMJD6 REC8 COMP IL18
PLK2 MAFG KIF1A TAGLN PCK1 MVP CST1 VPS4B CD14 ABCG1 CDA DNASE1L3 PTPRC DSG1 ELOC CCL19 HSPA1A TSC22D2 TMEM204 CXCL9 CEL GLA RGS5 SST FAM30A
AMOTL2 MSRB2 OLFML2A TBC1D8 ELK3 ABCC10 NXN THBS1 TNNT3 TNNI1 C1QA BANP FPGS PYCARD HAUS3 GPR137B CD8A CLU MNT TSC22D1 ZNF160 SELENOP TWF2 SNRPG LAMTOR3
PFDN4 RRAGC MYC ZKSCAN1 AK1 ARHGAP45 PLXDC1 RHOF SLCO4A1 SMC1A MICAL1 LDOC1 FNBP1 NEFM UGT2B15 PDLIM3 UCP2 ERBB3 CST6 ATF3 TFRC IL11 ACAN SERPING1 FABP4
IFT25 SLC1A1 NUAK1 LORICRIN TTN ATP8B1 TNNC1 NEAT1 TIMM17B SLC4A2 MRPL11 DKFZP586I1420 ACTC1 ZNF281 CYP3A5 PEG10 APOD SCARB1 RHOD CKM SEPTIN10 COL9A3 LXN FLNC AHNAK2
AOPEP PLPP2 CALD1 PSMA7 USP47 L1CAM PIP RAB9A RNASE1 SLC7A11 NFATC1 ZNF586 DUSP2 TNNC2 TPPP3 TSPAN4 RAB32 DSC1 CKS2 GUK1 TM4SF1 IL17B PCLAF ENPP2 PPP1R14B
MAPT FILIP1L KRT10 HSPH1 PHACTR2 AGTR1 MTDH MYBL2 POLDIP2 RGCC C1QB N4BP2L2 PCOLCE FAIM KIF5B KRT23 KLK7 CDK9 MAP7D1 CDC34 PCSK6 RBPJ RUNX3 DNAJC2 JMJD1C

Decreased expression (249):
SSBP2, RPS4Y1, NTS, OLFM4, CSRP3, CLDN10, KRT15, IGFBP5, SLC15A2, MAT2A, TACSTD2, FXYD3, KCNJ16, ERAP2, SFRP1, MAGEA3, HS2ST1, SORD, PCP4, SPARC, ALDH1A1, CSGALNACT1, DEPTOR, RNF167, SLC4A4,
SORL1, CD9, AMH, WFDC2, EIF1AY, ACP3, AK4, NRN1, XPO7, LGR5, MT1G, ANXA1, PDE4B, KDM5D, GCA, G0S2, ID4, SERPINA1, HBB, CYP1B1, MMP7, MAL, MT1E, FZD6, PPM1H,
TSPAN8, PRAME, SPOCK1, CARMIL1, STXBP6, MT1HL1, KRT13, CNTN1, GABRP, TSPYL5, PCDH9, CRYBG1, PITX3, CDH3, GALC, TKTL1, MME, CEP15, WNT5A, KIF5C, IRF2, DPYD, RHOB, GALNT12, PRKCA,
PELI2, CAV1, MT1H, STEAP1, CHEK2, CALB1, ADD3, TSPAN7, CADPS2, ASCL1, LTA4H, PLPP3, ACSM3, PLCB1, DAZAP2, NIBAN1, CANX, RAD23B, DIRAS3, ERAP1, CAMK2N1, ARHGAP6, TRIB2, DCXR, ALDH6A1,
GALNT7, CDKN2C, SNAP25, GANAB, MT1F, EXTL2, ALDH1A2, LOXL1, NUCKS1, LMNB1, CASP10, GAD1, ALDH1A3, APLP2, FAM171A1, SERPINA3, RPS6KA2, PRKD3, SRSF1, COL1A2, ALOX5, WASHC4, OAT, B4GALT6, PARM1,
SRC, BTF3P11, LTF, ACTB, TMEM35A, ADAM22, PBX1, DENND4A, MSMB, GYPC, PGAP3, TCIM, HS3ST1, SET, MT1X, CST3, AGR2, ERLIN2, SPINT2, ADO, RNPS1, PRKD1, CDH1, SLC24A3, NTRK2,
SMC2, VTCN1, KRT19, PTCH1, MAGI2, ADAM10, ALDH9A1, MYO1C, EYA2, CAPRIN1, MSX1, IFI16, MMP12, CTSZ, IGFBP3, CNN3, PDE8B, DLST, EFEMP1, PIP5K1B, EXT1, SSX2IP, COL21A1, GPD1L, CD38,
GRIA2, CEACAM5, ARG2, ANP32A, MYBL1, SUOX, EPCAM, DNTT, GJA1, TRAF4, FLI1, CASP2, MT2A, MYO5C, SPTBN1, MOXD1, STK38L, DRC9, ZFP36L2, LAMC1, TMPRSS4, IGLL1, CXCL1, PDE4D, FAM111A,
SCN3A, TMEM106B, NDRG3, TGFBR3, CCDC47, PRUNE2, RALB, EIF5A, LGALS3, GATD3, TFF3, CORO2B, PDIA6, UXS1, IL33R, TFPI, CXCL6, LTBP1, CAV2, RANBP1, ITGB3, COMT, NKX3-1, HHEX, PLTP,
GPC4, LPAR6, VLDLR, TRIM68, NAP1L3, MERTK, POU4F1, ADGRL2, RLIG1, SERPINE2, CHRDL1, PHB2, NPM3, MYB, LYN, TMEM158, CPD, PCSK1, GPM6B, SYT11, PGD, LGALS13, BCR, CTNNA2
